CRCGN009_HEPG2_24H:C14
Homo sapiens, Harmonizome dataset Carcinogenome Chemical Perturbation Carcinogenicity Signatures

thioacetamide 20.2 um perturbation at 24 h in HEPG2 (Carcinogenome)

Set type: small molecule perturbation
Association: gene-small molecule perturbation associations by differential expression of gene following small molecule perturbation
Measurement: gene expression by L1000 assay

Increased expression (40):
PPARG, MAP7, MLLT11, PMM2, BACE2, CHN1, LPAR2, CIAO3, P4HTM, LCN2, HLA-DMA, HERC6, ABCC5, HOXA10, STIMATE, KCNK1, SOCS2, MEST, EVL, NENF, MICALL1, GSTZ1, MCM3, EGF, VPS28,
RRS1, DYRK3, PRR15L, JADE2, HLA-DRA, GPER1, HOXA10-HOXA9, SNX7, TUFM, FPGS, RPS6KA1, ANO1, PSMB8, NOSIP, EMX2

Decreased expression (37):
- HERPUD1 (homocysteine inducible ER protein with ubiquitin like domain 1)
- VAT1 (vesicle amine transport 1)
- UGDH (UDP-glucose 6-dehydrogenase)
- PLEKHJ1 (pleckstrin homology domain containing J1)
- COG2 (component of oligomeric golgi complex 2)
- LDHD (lactate dehydrogenase D)
- CDKN1B (cyclin dependent kinase inhibitor 1B)
- PCNA (proliferating cell nuclear antigen)
- PKIG (cAMP-dependent protein kinase inhibitor gamma)
- NT5DC2 (5'-nucleotidase domain containing 2)
- ADI1 (acireductone dioxygenase 1)
- TLR4 (toll like receptor 4)
- DNAJA3 (DnaJ heat shock protein family (Hsp40) member A3)
- CD58 (CD58 molecule)
- YME1L1 (YME1 like 1 ATPase)
- GNAS (GNAS complex locus)
- FGFR4 (fibroblast growth factor receptor 4)
- TSEN2 (tRNA splicing endonuclease subunit 2)
- ACAA1 (acetyl-CoA acyltransferase 1)
- TRAPPC6A (trafficking protein particle complex subunit 6A)
- CASP7 (caspase 7)
- CCNB2 (cyclin B2)
- SULT2A1 (sulfotransferase family 2A member 1)
- EDEM1 (ER degradation enhancing alpha-mannosidase like protein 1)
- CHIC2 (cysteine rich hydrophobic domain 2)
- NR2F6 (nuclear receptor subfamily 2 group F member 6)
- ORM2 (orosomucoid 2)
- EIF5 (eukaryotic translation initiation factor 5)
- SNX11 (sorting nexin 11)
- SMC6 (structural maintenance of chromosomes 6)
- RCL1 (RNA terminal phosphate cyclase like 1)
- HP1BP3 (heterochromatin protein 1 binding protein 3)
- ITGB1BP1 (integrin subunit beta 1 binding protein 1)
- DNAJC24 (DnaJ heat shock protein family (Hsp40) member C24)
- CSDC2 (cold shock domain containing C2)
- JADE1 (jade family PHD finger 1)
- SCCPDH (saccharopine dehydrogenase (putative))
